# TAAR6 knockdown 96h A549

Organism: Homo sapiens
Source: Enrichr library L1000 Kinase and GPCR Perturbations
Set type: genes differentially expressed after knockdown, knockout, mutation or overexpression of the named gene
Resource: https://clue.io/

Up-regulated or higher (300):
CRAT, HHLA1, VCX2, CAMK2A, HTR7, HECW1, GHRHR, TMEM74B, PPP1R13B, MIER2, TTC38, CDC5L, TXNIP, PCDHA5, NEUROD6, CRACDL, MINK1, TSPAN8, ZNF355P, TEX13B, NIPSNAP1, GNRH2, ITSN1, SCAI, NPFF,
LILRA5, CNIH1, GPR161, ULK2, H2BC21, ECSIT, CTAG2, EIF4E2, NAGA, IL23A, CCL25, LOC100507619, PRAMEF11, NR4A1, MIA3, ZNF613, TOP3A, LOC155060, GABRG3, KIR2DS1, S100A5, DIMT1, ETV6, CCDC40, PPP6R2,
BOLA1, SRF, CA7, GFOD2, EXTL3, EIF4G1, RSU1, NTNG1, ACTL7A, IL12B, GPR162, ATP5F1D, DGCR2, ACO2, RBM41, MC1R, OR10H3, MLST8, SIGLEC9, BRIX1, TRIM21, ANGPTL8, ABCD1, EPS15L1, SLC2A6,
EXOSC1, FAIM2, GALNT3, MMP17, LMX1B, SLC10A2, NR0B2, LZTS1, LOC100287387, G6PC2, KCNA6, INSRR, SDF2L1, MED20, MTRF1L, GSTM1, HAPLN2, CRYBA4, INPP5E, TTC12, PRY, IVD, CRYBB2, CACNG2, LOC220077,
TBX10, FKBP4, IL25, NEIL1, LDOC1, FADS2, PPIL2, TUBA3C, H6PD, DSG2, RUSC2, ARSD, MADD, PPP1R37, DTX3, PDPR, HEG1, DRICH1, KDSR, KLHL22, ADAMTS12, ULBP1, CDKL5, PRPSAP2, CACNA1F,
TUBA8, JAG2, ERC1, OPRK1, MGC2752, SGK1, AP3S1, C19orf73, CYTH2, EXOC5, CDHR2, IARS1, ACP2, ZBTB22, ZNF205-AS1, RCVRN, MAPKAPK2, IL2RG, MRPS18A, CHAT, ATP8B3, PRAMEF12, PLXNB2, SLC17A7, FAM90A1,
ASRGL1, DRG2, NOS1, MC3R, WHRN, RPL14, OCM2, PTPRU, CADM3, PDX1, THPO, STON1, CACNA1H, PCDHB17P, PRAMEF10, MTNR1A, EFNB1, ZKSCAN3, ADAM3A, EIF5A, OR2B2, ATP2A1, ZC3H7B, IGSF9B, TBXAS1,
PLA2G1B, RASGRF1, KIR3DL3, PKD2L2, SCNN1A, MYH7, TOM1L2, P2RY4, UBE2L3, DISC1, RAP1GAP, ACE, FSTL4, MASP1, RUVBL2, CIITA, RAC1, AVPR1B, MRS2, HSD3B2, GPR21, OR2F1, UPK2, TRHR, S1PR2,
KMT2D, OSBPL10, LOC100272228, GAS8-AS1, MAPK7, FGF22, CD2BP2, KIR2DL4, KIR2DS3, ANP32CP, IQSEC2, MUM1, TTLL5, IL22RA1, KIF25-AS1, MED22, KCTD20, ASIC2, PCCA, DESI1, STAT5A, PAK4, RARS1, LLGL1, CHST4,
ZNF580, IFNA7, CNTFR, CSNK1G1, DOT1L, GABRD, HOXA6, LINC01565, ZNF768, ZKSCAN5, TRMU, BTF3P11, SHH, ASB8, SPIN1, TF, DIO2, GNB1L, HNRNPK, VAC14, SLC35E1, TRIP11, IL36R, CEP41, PDE4A,
THRA, TCP10L, KCNJ5, IFNA8, HSPB2, PAK5, GBX1, ATP6V1E1, SMAD3, PRPH2, ABCA12, ATP6V1B1, GAST, CRHR2, SNX27, F11R, AP1G2, SPIN2A, MAPKAPK5-AS1, CMTR1, FBXL18, GNAT1, TNIP3, CHRNA4, MOB3B,
SPAG8, KDELR1, TRPM1, PAX3, CRTAC1, FARS2, KCNS1, ZNF778, NEU3, TASL, DRC4, INTS1, FILIP1L, MAP2K7, NRIP2, CD68, RPUSD2, KCNQ3, HAMP, NTSR2, GRIN1, RAG2, VPS28, TAB1, TUBGCP5

Down-regulated or lower (300):
ABCC6 ABL2 ACADVL ACSM1 ACVR1B ADAM30 ADGRE1 ADM AKR1B1 ALDH8A1 ANKRD26 ANXA2 ANXA7 AP1AR APOL6 APPBP2 APTX ARL2 ARPC5 ATP6AP1 ATP6V0A4 ATP8A2 ATXN3 AVL9 BAZ2A
BBS7 BCL2 BCORL1 BLOC1S1 BLVRA BMPR1A BMPR1B BMS1 BRAP BRWD1 BUB1 CAB39 CADM4 CAPN10 CAV1 CBL CCDC85B CCDC9 CCNT2 CD81 CEP76 CFAP74 CHCHD2 CHST11 CKAP5
CLCC1 CLCN5 CLEC4M CNOT9 CNTNAP1 COL4A3 COLEC12 COPB2 COX8A CREB1 CRY1 CSF3R CTLA4 CYTH1 DAPP1 DCTN2 DDI2 DDX54 DEXI DHX57 DOK4 DPYSL2 DR1 DYRK1A EDAR
EEF1A1 EEF1A2 EIF3K EIF4G2 ELK4 ELOVL1 EMSY ENOPH1 EVPL EWSR1 EXOG EXOSC2 FAM110D FAU FLJ11710 FNBP4 FOXB1 FPR2 GAA GABPB1 GFM1 GJC2 GLRX5 GMCL1 GRAP2
GRM4 GTF2A1 H4C7 HARS1 HERC3 HEXIM1 HIC1 HK1 HLCS HNRNPA1 HNRNPDL HNRNPF HSPA9 HUS1 HYI IDH1 IER3 IQGAP1 ITGAE ITGB5 ITSN2 KCNC2 KIF18A KIF20B KPNA5
KREMEN2 KRT1 KRT81 LANCL2 LAX1 LEPR LIMD1 LOC100131510 LOC399904 LOC81691 LRPPRC LRRFIP2 LSM3 LY9 MAP6D1 MCUR1 MDM4 MECOM METTL16 MGC4859 MIA2 MID1 MIR622 MKRN1 MLH1
MLX MNMIP1 MON2 MRE11 MRPL13 MRPS12 MRPS14 MSL2 N4BP2L1 NAA16 NACA2 NCBP1 NDUFA2 NGDN NME1 NOL10 NOP10 NPFFR1 NR1H2 NR2F6 NSL1 NSMAF ORC2 OXA1L OXSR1
P2RY1 PAAF1 PAFAH1B2 PAK2 PAPOLG PDGFRB PDIA2 PDK3 PELI2 PEPD PFKFB3 PFN1 PGAP6 PGGT1B PIDD1 PIK3CG PIK3R4 PLA2G3 PLEKHA4 PLK4 PLSCR4 PNPLA2 POLR2D POLR2L POMT1
PPIB PPP1R8 PPP3R1 PRKCA PRKN PRKY PROCR PROSER1 PTGES3 PUF60 RAB5B RABL3 RAD51D RAN RASGRP2 RBBP4 RND3 RNF126 RNF141 RNMT RPL39 RPS12 RPS23 RPS4Y1 RRP12
SARAF SCGB2A1 SFRP5 SHQ1 SIL1 SIRPB1 SLC25A37 SLC2A1 SLC35B1 SLC38A1 SLC7A5 SLCO5A1 SMARCAL1 SNRNP27 SNX11 SNX19 SNX4 SON SP3 SPATA6 SPTB SPTBN1 SRSF3 SRSF7 SSTR1
STK11 STRA6 STUB1 STX6 SYNE1 SYT11 TAF15 TASP1 TBL1Y TCF15 TET3 THOC1 TIMELESS TIMM23 TIPIN TLK1 TLR6 TM9SF4 TMEM209 TNKS TNMD TOP2B TOR1A TRA2B TRAF2
TRIM37 TSPAN3 TUBA4B UBE2E1 UBFD1 UCHL1 UQCC1 USP25 USP39 UTP20 VBP1 VIM VPS26C VPS50 WDR43 WEE1 XPO1 XRCC5 YY1AP1 ZNF234 ZNF385D ZNF518A ZNHIT3 ZSWIM1 ZWINT
